# CRCGN016_MCF10A.TP53.M_24H:C18

Organism: Homo sapiens
Source: Harmonizome dataset Carcinogenome Chemical Perturbation Carcinogenicity Signatures
Set type: small molecule perturbation
Association: gene-small molecule perturbation associations by differential expression of gene following small molecule perturbation
Measurement: gene expression by L1000 assay

2,4-diaminotoluene 10.99 um perturbation at 24 h in MCF10A.TP53.M (Carcinogenome)

Increased expression (1000):
HBA1, DFFB, COMP, ABCC5, CHMP6, HBB, PPARG, CCNF, MOK, MYLK, CIAO3, BDH1, GPATCH3, ST3GAL5, ZNF446, AKR1C3, ZNF324B, CCL1, E4F1, WDR62, MCOLN1, TUT1, CNPY3, SMPD2, GSDMD,
PPOX, STK32B, SLC35C1, MEGF6, CEP72, BICRA, IKBKB, FRK, CNRIP1, PSPN, XRCC3, TRAIP, B3GAT3, EDDM3B, CHAMP1, KIF17, APOBEC3F, STEEP1, GNAT3, PGP, PEX11A, AIRE, DUS2, CCDC9, HLX,
FGFR4, RAP1GAP, NECTIN4, PHLPP1, MNS1, HOXC5, TSSC4, CCL27, RASSF9, HROB, STATH, ZNF423, DEFB126, WDR25, CEP131, WFS1, THAP3, ZNF671, DAGLA, GLOD4, TIMP2, POLE, PRAMEF13, PRMT7, SPAG4,
ZBTB48, ZNF586, DRD4, USP5, GLCE, RBFA, TPSD1, LBP, MAPK4, TNFRSF25, RBL1, SMG6, SHH, PPCDC, SPINT4, HLA-DMA, ZNF322, TTI2, MRLN, LCN1, WRAP53, RNF31, CCN6, ADGRB1, NEIL3,
QPCTL, PNKP, RPGRIP1L, TBC1D17, CDH12, ARHGEF16, BPI, FABP6, VGLL4, HKDC1, GNG13, DOK1, WDR91, ZNF365, CLXN, KDM4D, SFI1, MVK, RNF25, PGLYRP1, ACAA1, DNAL4, CFAP45, TRPV4, PRH1,
LY6G5C, ABHD6, HAAO, TMEM47, VPS50, MYH4, EVC, FBXO41, AMBRA1, RPUSD2, CBARP, HEYL, VAV1, SCGB1A1, SSBP2, ZFPM1, PPIL2, POU3F3, MYOZ3, IFT46, TLR3, TMPRSS15, CENPO, SLC9A3, AGTR1,
IL36A, COX7A1, TRIM15, PTGIR, BRS3, ABHD4, CACNG2, RAB4B, PIERCE1, IL10, GALR2, SLC37A4, KCND1, MYH13, GJA5, GUCA1B, DEFA4, RRAGB, ZNF492, GNL1, ASB4, SEMA7A, KLHL36, PROP1, CBFA2T3,
FAM53B, ANKRD6, MAPKAPK5, ALOX15, PARP16, AMDHD2, AANAT, DEFA3, GJC2, HLA-DRB1, FLT3LG, PRRG3, SLC9A5, PTPN20, ZXDC, KRTAP2-3, RPL39L, THRA, ZNF217, GSTA3, GRK1, FBXO22, KRT31, RSBN1, LILRB5,
DBF4B, KCNE4, PDE9A, ACADS, GRIK4, NDP, RARA, CCDC81, TESC, GABRQ, COQ8B, CASP2, CIB2, DEPDC5, DDO, SOX17, OGFOD2, UGT1A10, PGPEP1, ANKEF1, XAB2, KLRC1, GPR173, LIN7B, SNAP25,
COL6A2, CCDC134, SUV39H1, SYNE1, HAVCR1, AGBL2, FGFR3, STIMATE, LIM2, RASSF7, CEND1, FGF20, ONECUT2, ZNF552, ADGRG3, OR1G1, DOK3, ONECUT1, EVX1, MAGEC1, COLQ, AGL, KCNQ4, ARHGAP4, ADAM7,
BRF2, DLEC1, TAF6L, PRX, MNAT1, TSPAN13, PRKCE, CARD14, ATXN7L1, KCNE1, TMEM231, SLC25A14, PLEKHF1, CCKAR, TSSK1B, GFI1, H1-2, TUBA4B, CAMTA2, CST5, SLC30A10, CEACAM8, CRISP1, ZNF35, IL7,
KBTBD4, EDDM3A, ZNHIT2, GAGE1, SOD1, ROM1, SCN1B, OMP, EDC4, CFAP69, ZNF134, ADAMTSL4, POU3F4, MSTN, CHAF1B, KBTBD2, HOXD3, A4GALT, LFNG, STOML1, OR7A10, DCAF15, NR5A2, CXCR2, ATAD3A,
ZBTB3, ARID4A, CDH20, AGRP, EN2, TTC21B, PLEKHG5, OR1D4, NXPH4, CLCN2, PTPRT, FUT5, POU3F1, LHX5, KCTD17, PARD6B, RAB11FIP2, SLC26A3, GPER1, GMIP, FKRP, SHOX, NMUR1, WDTC1, SMIM41,
OR10H1, SART1, KLHL21, LPIN2, GPR162, CCP110, MGAM2, CACNA1E, OR10H3, CASKIN2, GINS3, DIXDC1, CAPN5, ANKMY1, GP6, DNAJC17, AGR2, LOC124906741, MLLT1, KCNA10, RECK, GEMIN8, KRT12, PRTN3, PTCRA,
SLC35A2, PAX2, FOXD2, ZNF821, TSGA10, DNAI4, DNAAF11, NOC4L, HMGN5, SLC6A11, ATP10A, IKZF2, EDN2, IL1R1, ANXA13, GARRE1, S100A5, NR0B1, ZC4H2, HLA-DRA, ABCA4, CFAP73, CHRD, EAPP, KCNG2,
OR11A1, WDR4, TBX2, TMEM223, KRT36, RAD51D, TMEM143, PPIP5K2, CPLANE2, NFKBIE, RAG1, PRAME, MAGEB1, DTX3, GPR25, PHEX, TOP3B, CEP97, H2AB2, SGF29, LRRN2, TRAPPC13, ZNF215, TP53AIP1, KLHL9,
SLC22A4, PLAAT1, KRT3, BCL2L10, SP3, SPATA31A3, TULP4, CA4, ADORA3, GPR45, CEP104, CENPQ, HCFC1, TFDP2, IL13, RERE, HOXD13, AIPL1, ERCC6, OPRD1, TRMT61A, INCENP, GAN, GABRA6, CIRBP,
PITX2, MACIR, ZNF587, CHRNG, TRANK1, OGFOD3, KLF8, UGT2B17, NRF1, PAOX, ZSCAN2, DYNC1I1, LIN9, NKX2-5, ZNF551, DCAF17, KLRC3, NDOR1, CAPN11, PF4V1, APOL5, SREK1IP1, BBS7, E2F2, DNAI2,
ZNF816, ADRA1D, KCNK13, P2RY14, ELSPBP1, AKR1C4, TNFRSF4, MTMR10, ABHD3, B3GALT5, BAHD1, OTOR, TLR4, CYP2C18, ZNF107, UST, EPYC, NRXN2, CYP4F11, ZBBX, NYX, RAB15, PIGQ, MGAM, MAGIX,
KRT35, ART4, NUDT6, GJA3, UNC93A, SCGN, INTS15, DNAH9, RAB36, SGSH, KNL1, OR7A17, DTNB, H2AC4, TBCCD1, WNT3, CHRNE, SPTBN4, TDO2, CADM1, EZH1, FRMD1, RALYL, XCR1, CENPC,
OPN1SW, MPIG6B, HOXB8, CASS4, CALCRL, SYN1, IFT56, FOLR3, SIGLEC8, SPATA7, OR1F1, CBX8, RAB40C, GUCY2C, HOXC4, ITIH1, NEUROG1, CA6, GPR132, NECTIN1, IRF2, OR10H2, PSMB10, TDRD12, PPP1R13B,
MTM1, ZNF701, KMT2D, RAB40A, CHRNB4, CNGA1, CELA2B, ACOXL, F13B, KLRF1, LRP3, MLYCD, SKA1, TMUB2, KLF2, RPL10L, RAMP2, ATG14, FAM246A, ITGA9, SOD3, PKLR, OR2B6, CHRNA10, JMJD7,
EFNA2, DLK2, CEP250, DKK4, ELAC1, RSPH14, NTN3, GUCY2D, DYRK1B, ADH7, CCNO, MAGEB4, SSTR1, DRC11, ARHGAP15, HLCS, MINAR1, SERHL2, DDX51, YIF1B, NSUN7, CTNNAL1, USP19, DGKG, PPP1R3C,
TNK1, ABCA6, PRH1-TAS2R14, SGSM3, TSPAN8, OLAH, HSFX2, NADSYN1, PRR5, PAX7, CYP2W1, CHST1, MANEA, BCORL1, TRPC7, FKBP14, CLEC5A, CHRM4, ZBTB6, ADH1C, APOA4, DGCR6L, TRIM11, KCNV2, SPATA17,
EMC10, ADGB, NKX2-8, ETV2, EIF5AL1, IFNW1, ASIC3, SLC12A7, GCAT, TLX1, MPPED1, LMO7, SOCS1, GNAZ, STMN3, PFKFB4, KLF13, SLC16A8, KLRC4, TROAP, H3-4, NPFF, RTEL1, GNAI1, RAD54B,
PRB4, FGF8, PPEF2, TDRKH, ADRB1, LRRC3, PEX16, SYT1, ANGPTL7, TUFT1, ENOX2, SERF1A, GHRH, PRSS22, HTR1B, TEC, TAB1, HSD17B2, ZNF764, ADGRG2, DOT1L, OR1E1, GAS7, NME5, RRP9,
SSTR4, BTC, PTPN6, NPY4R2, CYP2C9, IRGC, CEP41, OR2J3, UCP3, PPAN-P2RY11, RXFP3, PDK4, SCT, NR1I3, ELAVL2, MUC7, GSTM5, ZFP91, MATN4, SMR3A, ALMS1, IFNA1, TBXA2R, MAP2K5, C8G,
MAGEB3, ADAMTS7, RHD, ZSCAN26, INSRR, NOTCH1, GUCA2A, CRX, TM4SF20, EP300, HIC1, ELF3, TRAF3IP2, NEUROD2, AGPAT4, RFX2, GAL3ST4, OSBPL7, PIK3R5, ANO3, MOCS1, CPPED1, DAAM2, FOXJ1, ACTR5,
CHP2, CYP1B1, GNRH2, DDX28, NPBWR2, RETN, GPATCH1, NXPH3, OVOL1, GABRB2, CCDC88C, NR1H3, KCTD5, LGALS14, NCAPH2, GLRA2, SH3PXD2A, CORO2A, IL18RAP, ASCL2, NAGK, BRINP3, PCYT2, MC3R, ZIC4,
GCGR, ADGRB2, PIGZ, PAPOLB, NOTCH3, JADE3, CCDC170, FBXL8, ZNF157, STX5, ADGRE5, TNFRSF1B, TIAM1, C2CD3, IL19, ELF2, IFT70A, HNF1B, BARX2, NID2, TNRC6B, CISH, AGFG2, MID2, VPS9D1,
MMP15, MAMLD1, LIMD2, TAS2R13, PAGE1, MXD3, DNAH6, REPS2, MAGEA9B, IL5, PYCR3, ST8SIA5, PANK4, AIFM2, CFAP46, KCNK12, ARHGAP11A, COQ6, SLC2A4, NDUFAF5, LOC124900193, CFHR3, DENND4A, IL12A, LYPD1,
MCPH1, CETP, NME8, SCN10A, EXD3, LRRC49, TUBA8, CD1B, EFHC2, RAVER2, CFAP298, POM121L2, HOXA3, SIGLEC9, GUCY2F, RAB11FIP1, GATA4, GPN2, FBXO24, METTL4, NCR2, PTGER1, IP6K2, OR2F2, MMP17,
KCNJ5, ZNF835, CD74, MIIP, ATF7IP2, SLC16A4, SMR3B, PDE6A, MIMS2, RPS6KA5, COL19A1, C1QTNF1, SLC25A30, SLC38A6, IL36R, CABYR, DMBT1, RPAP2, INPP4A, PLA2G12A, HCN2, AMHR2, CSPG4, CPB1, RFX1,
E2F1, WDHD1, MYL3, SYNGR1, HDAC11, ARL14, FGF22, LHX1, PACS2, PARPBP, AMPD1, TRIM3, MYO3A, PPIAL4H, GRM2, H1-3, ZNF358, UGT2B28, TRMT1L, ACAP2, GPX2, TRIM13, THSD4, NRL, BGN,
OSBPL2, CD247, EXTL1, CLDN14, ZNF548, AP5Z1, ABCC2, GTPBP10, GRM1, RAPSN, HRH4, ATP8B3, ZNF257, ZNF419, KIF26B, IHH, TM4SF4, N4BP3, SPC25, SELENBP1, LTA, ECM2, LGALS13, COL5A3, ARHGEF10L,
GREM2, CATSPERH, PLCB3, ZMYND10, RPS6KA6, DNAJB2, GCNT4, FSCN2, JHY, PECR, AMH, PRDM8, MCF2, ADRA2C, HINFP, CDHR5, CINP, ZNF749, PIAS2, NSD3, BRF1, TRIM49B, SMARCD1, VRTN, PDZD7,
ZNF592, GPR137, INTS1, CEP164, CHRNA4, ST6GALNAC2, AHDC1, RND2, GSTA1, ROS1, MYO1A, FAM204A, ALKBH1, NTNG2, CRYGB, ST8SIA2, CCDC22, HHLA2, NRN1, SLC13A4, SPMAP2, RUNX2, GIPC2, NRG2, LALBA,
TRIM6-TRIM34, PAX4, FZD8, HAPLN2, SULF1, SPATA6L, DOHH, KIF25, GHSR, LINC02210-CRHR1, TSPO2, IL26, SSTR5, TRIM10, ARHGEF40, AGAP2, S1PR2, TINF2, NEO1, FAM193A, IKZF4, ELANE, AFF2, NPHP1, TSR2,
UBQLN2, HIGD1B, CEBPA, UNC13D, UVRAG, CTSO, RCVRN, ADAM11, PLEKHH3, CAMK1G, SF3A2, KCNA5, CCDC144A, TXNL4B, PRICKLE3, COXFA4L2, LPO, CBX2, FGF17, ZNF329, SRGN, RGS11, UBTF, MTNR1B, ZNF132,
REXO5, YTHDF1, EXOG, IFT54, BMP10, PCDHGA11, PLXNA3, GCM2, NTN1, KCNB2, LMF1, CDON, UGT2B4, HIVEP3, ARL15, FBXL7, PYGM, ALOX5, SPRED2, ZBTB7C, DOC2A, ACVR2B, ZNF225, CCL24, EGLN3

Decreased expression (258):
ACOT9, LAP3, HMG20B, OXA1L, COTL1, ANKRD10, SLC35F2, MRPS16, DSG2, MSN, RARS1, KRT14, LDHD, LOC127933115, PRDX4, PCNA, GNAS, CDC20, PTTG1, ENOPH1, PGAM4, KIF20A, FASTKD5, TUBB6, KIF14,
TOR1A, BAG3, ZDHHC6, CDC25B, UFM1, NDUFB4, UQCR10, VTI1B, GNPAT, SEC23B, ERGIC2, MVP, NOP10, TRAPPC3, EXOSC8, TOMM20, DYNC1I2, POMP, TSPAN3, CCDC86, TOM1L1, PSMB7, VMP1, POGLUT1, TNIP1,
DYNLT3, DHRS7, COX6C, ATP6V1G1, PARP2, TARBP1, FSTL1, IMMT, LAMB1, PAFAH1B3, RPL26L1, TMEM230, PPT1, SFRP1, CLIC4, RPS6KB1, RAD51C, TMA7, DNM1L, UCHL3, ZNF706, CNDP2, MCM6, SSR1, NDUFS2,
NACC2, PPP2R5E, IARS1, PSMD7, NUDT15, CAPZA1, ASAP2, MAPK13, YME1L1, KARS1, HMGCS1, ANXA3, CDV3, EIF2B2, UBE3C, EMC8, TKT, CHIC2, CLTC, WASHC3, CMC2, WDR12, ISCU, VAT1, UTP18,
CCT5, TOR1B, H2AZ1, DDX39A, APOO, RABEPK, ARL6IP5, AMZ2, COG7, POLR3E, KRT6B, DONSON, CSTF3, UBE2V2, F3, MRPL42, IRAK1, GTF2F2, UBE2NL, CDC42SE1, SLBP, CAP1, FKBP1C, ZWILCH, RPS6KA3,
ACOT13, UTP3, CLPX, CBX1, IARS2, PALM2AKAP2, ATP6V0E1, LYPLA1, PRPF4, WASHC5, CD81, MSMO1, RNF130, PPP6C, CTSV, COPB1, LRRC59, PTEN, STUB1, MRPL3, TES, KPNA2, RAI1, ESF1, MTHFD2,
BOLA2B, NUP85, RFTN1, JPT1, VDAC1, TERF2IP, BZW1, ADGRA3, OARD1, KRT6A, METTL9, KHDC4, NME1, NOLC1, PPA1, SEC11A, RPN2, TNFRSF10B, LSM8, NAV2, MTHFD1, ATOX1, PSMB2, LIG4, ATP1B1,
ZMPSTE24, ARL10, PSMD6, COLGALT1, PSMD14, AIMP2, EIF5, XPO7, TP53, WDR1, BMAL2, PSMA3, TIMM9, TRIAP1, LAPTM4A, GSDME, SLC25A3, LYRM2, MTR, EYA4, KRT18, GGPS1, HSPA8, SPTLC1, ASCC3,
KPNB1, GNL3, GOLT1A, MAPKAP1, TIMM13, CTSC, RIC8A, TCERG1, MED21, TFG, TSPAN4, S100A7, SLC7A5, RDH11, PIGP, REEP5, PUF60, SMARCAL1, TM9SF2, TXNDC5, HEATR1, NME2, ANXA6, RAD23B, ARPP19,
NANS, LETMD1, RPL12, DARS1, SOBP, NDUFA9, SGK1, ATP5PD, DHX15, PDCD10, MT1X, RUFY1, ANXA2, MARCHF5, AVPI1, LTA4H, ATP5MC3, ZNF146, FERMT1, UTP6, UBL3, CCDC51, COQ9, ARPC5L, AK2,
BID, DSTN, AKAP11, RNF103-CHMP3, RPL38, ARF4, YARS2, ITGAE
